# LJP007 HA1E 24H-dasatinib-0.04

Organism: Homo sapiens
Source: Enrichr library LINCS L1000 Chem Pert
Set type: genes differentially expressed after treatment with a drug or compound
Resource: https://clue.io/

Up-regulated or higher (51):
- RTN2 (reticulon 2)
- PHYH (phytanoyl-CoA 2-hydroxylase)
- GNG11 (G protein subunit gamma 11)
- LITAF (lipopolysaccharide induced TNF factor)
- CREG1 (cellular repressor of E1A stimulated genes 1)
- SLC25A6 (solute carrier family 25 member 6)
- XIST (X inactive specific transcript)
- IFIT1 (interferon induced protein with tetratricopeptide repeats 1)
- DDIT4 (DNA damage inducible transcript 4)
- HERC6 (HECT and RLD domain containing E3 ubiquitin protein ligase family member 6)
- GSTZ1 (glutathione S-transferase zeta 1)
- NR4A2 (nuclear receptor subfamily 4 group A member 2)
- SYNE2 (spectrin repeat containing nuclear envelope protein 2)
- HERC5 (HECT and RLD domain containing E3 ubiquitin protein ligase 5)
- IMPA2 (inositol monophosphatase 2)
- LAMP3 (lysosome associated membrane protein 3)
- GNB5 (G protein subunit beta 5)
- ETFB (electron transfer flavoprotein subunit beta)
- BST2 (bone marrow stromal cell antigen 2)
- NID1 (nidogen 1)
- N4BP2L2 (NEDD4 binding protein 2 like 2)
- HOXA5 (homeobox A5)
- PRDX2 (peroxiredoxin 2)
- HNMT (histamine N-methyltransferase)
- BTBD3 (BTB domain containing 3)
- ANKRD10 (ankyrin repeat domain 10)
- RABGAP1L (RAB GTPase activating protein 1 like)
- RBP1 (retinol binding protein 1)
- HSP90B1 (heat shock protein 90 beta family member 1)
- LY6E (lymphocyte antigen 6 family member E)
- AKR7A2 (aldo-keto reductase family 7 member A2)
- IRS2 (insulin receptor substrate 2)
- ECHDC2 (enoyl-CoA hydratase domain containing 2)
- IFITM1 (interferon induced transmembrane protein 1)
- DDX60 (DExD/H-box helicase 60)
- DAPK1 (death associated protein kinase 1)
- LIG1 (DNA ligase 1)
- CAMK2N1 (calcium/calmodulin dependent protein kinase II inhibitor 1)
- ADGRG6 (adhesion G protein-coupled receptor G6)
- PLEKHJ1 (pleckstrin homology domain containing J1)
- MX1 (MX dynamin like GTPase 1)
- SHC1 (SHC adaptor protein 1)
- MAN1C1 (mannosidase alpha class 1C member 1)
- TMT1A (thiol methyltransferase 1A)
- ISG15 (ISG15 ubiquitin like modifier)
- C14orf132 (chromosome 14 open reading frame 132)
- SPRED2 (sprouty related EVH1 domain containing 2)
- EFNA1 (ephrin A1)
- SELENBP1 (selenium binding protein 1)
- CYP4B1 (cytochrome P450 family 4 subfamily B member 1)
- SCP2 (sterol carrier protein 2)

Down-regulated or lower (79):
- IGHD (immunoglobulin heavy constant delta)
- JPT1 (Jupiter microtubule associated homolog 1)
- CLDN3 (claudin 3)
- PLAAT1 (phospholipase A and acyltransferase 1)
- SMURF2 (SMAD specific E3 ubiquitin protein ligase 2)
- IGKV1-5 (immunoglobulin kappa variable 1-5)
- PIP (prolactin induced protein)
- IPO13 (importin 13)
- FUT8 (fucosyltransferase 8)
- CST1 (cystatin SN)
- CD24 (CD24 molecule)
- UCK2 (uridine-cytidine kinase 2)
- TM4SF1 (transmembrane 4 L six family member 1)
- CCND2 (cyclin D2)
- HAPLN1 (hyaluronan and proteoglycan link protein 1)
- SCD (stearoyl-CoA desaturase)
- IGLJ3 (immunoglobulin lambda joining 3)
- SERPINE1 (serpin family E member 1)
- COCH (cochlin)
- S100A9 (S100 calcium binding protein A9)
- IGKV3-20 (immunoglobulin kappa variable 3-20)
- CHD7 (chromodomain helicase DNA binding protein 7)
- S100A2 (S100 calcium binding protein A2)
- PYCR1 (pyrroline-5-carboxylate reductase 1)
- IER3 (immediate early response 3)
- EPHB2 (EPH receptor B2)
- SERPINA1 (serpin family A member 1)
- UCHL1 (ubiquitin C-terminal hydrolase L1)
- CRIM1 (cysteine rich transmembrane BMP regulator 1)
- OXSR1 (oxidative stress responsive kinase 1)
- PLA2G2A (phospholipase A2 group IIA)
- BAZ1A (bromodomain adjacent to zinc finger domain 1A)
- SLC35F2 (solute carrier family 35 member F2)
- USP14 (ubiquitin specific peptidase 14)
- UAP1 (UDP-N-acetylglucosamine pyrophosphorylase 1)
- EIF5 (eukaryotic translation initiation factor 5)
- APOD (apolipoprotein D)
- BEX1 (brain expressed X-linked 1)
- MSMO1 (methylsterol monooxygenase 1)
- EPHA3 (EPH receptor A3)
- PLSCR3 (phospholipid scramblase 3)
- FGL2 (fibrinogen like 2)
- NRN1 (neuritin 1)
- IGFBP3 (insulin like growth factor binding protein 3)
- TNS1 (tensin 1)
- GLUD1 (glutamate dehydrogenase 1)
- KRT14 (keratin 14)
- SUB1 (SUB1 regulator of transcription)
- MUC5B (mucin 5B, oligomeric mucus/gel-forming)
- PCOLCE2 (procollagen C-endopeptidase enhancer 2)
- SLC12A2 (solute carrier family 12 member 2)
- REEP5 (receptor accessory protein 5)
- JCHAIN (joining chain of multimeric IgA and IgM)
- SSR3 (signal sequence receptor subunit 3)
- TFF1 (trefoil factor 1)
- MAPT (microtubule associated protein tau)
- XBP1 (X-box binding protein 1)
- ADAM19 (ADAM metallopeptidase domain 19)
- MYB (MYB proto-oncogene, transcription factor)
- INHBA (inhibin subunit beta A)
- MSMB (microseminoprotein beta)
- KRT6B (keratin 6B)
- SINHCAF (SIN3-HDAC complex associated factor)
- S100A8 (S100 calcium binding protein A8)
- EIF5A (eukaryotic translation initiation factor 5A)
- ACLY (ATP citrate lyase)
- IGHM (immunoglobulin heavy constant mu)
- MICAL2 (microtubule associated monooxygenase, calponin and LIM domain containing 2)
- HMGCS1 (3-hydroxy-3-methylglutaryl-CoA synthase 1)
- IGKV4-1 (immunoglobulin kappa variable 4-1)
- NCF2 (neutrophil cytosolic factor 2)
- TOX3 (TOX high mobility group box family member 3)
- TCF4 (transcription factor 4)
- CHPT1 (choline phosphotransferase 1)
- FASN (fatty acid synthase)
- IGKC (immunoglobulin kappa constant)
- AHNAK (AHNAK nucleoprotein)
- PNP (purine nucleoside phosphorylase)
- CYP51A1 (cytochrome P450 family 51 subfamily A member 1)
